BRD-K76068355
Homo sapiens, Harmonizome dataset LINCS L1000 CMAP Chemical Perturbation Consensus Signatures

Set type: small molecule perturbation
Association: gene-small molecule associations by differential expression of gene following small molecule perturbation
Measurement: gene expression by L1000 assay

Increased expression (224):
CXCL3, PKIG, LYRM9, G0S2, RHOB, IFT56, WTAP, C5AR1, TRAPPC3, NEURL1, OLFM4, PDXK, ARL4A, TMEM106C, HOXD9, MMP12, CIRBP, IL7R, ATF5, NADK, CCDC85B, IL1RN, SURF1, RAB31, ARF5,
DUOX2, SLC25A11, CASP5, AAGAB, MS4A5, FOLR3, ANTXR1, KIF5C, CEACAM7, CFD, TMEM106B, DEXI, VPS9D1, PLEKHO1, CLCA1, MARCKSL1, KRT33A, GSTM4, TWF2, CLDN5, CDH17, PDSS2, RAD51B, IL1B, COL1A2,
SMARCE1, LSM4, ATP5F1E, SNAPC1, DEFA5, SPATA6, SNN, STAMBP, PARD6A, FPGS, DPY19L1P1, MRTFB, TMEM127, REG1B, AKR7A2, RMND5B, FAM162A, IER3, CREBL2, PIAS2, TMPRSS11E, VPS4A, AMD1, CHMP1A, S100A13,
PDE9A, KAT8, ZC3H12A, ADGRE2, RASGRP2, CCN5, CAMK1, MZT2A, DYNLRB1, CNTN1, IGLL1, STX8, PRRX1, TM4SF20, SPACA9, SYT17, RNF138, RALGDS, MAX, ANGPTL2, HSD17B11, JMJD7, SI, RNF141, DENND2B,
YBX2, ATP9A, UBXN6, SFXN3, CXCL2, MR1, BIRC5, TSSC4, AKIRIN1, ZNF148, COMMD4, ADORA1, NDUFB11, GATD3, PRPS1L1, SPINK4, CYTH3, NELFB, NQO1, LZTFL1, CD209, RAB8B, TAGLN, STOML1, ZNF768,
GPR35, RABGAP1, ZNF134, CKMT2, S100A12, ZNF155, COA3, CFAP410, TBL2, KAT6A, AP3S2, SNX2, MUC2, RPS15A, OLFM1, BMP8A, SPI1, MMP9, PAK1IP1, TCEA2, ATP5MF, NR2F6, GSTM3, NRXN2, NFU1,
ETFB, RAB8A, EPPIN, CLEC7A, HMGCL, CAMK2N1, NFKBIA, TLE5, RHCG, GEMIN8, PCSK1N, MRGBP, SMARCD2, SMARCD3, SLC26A3, GLB1, TMPRSS11D, VPREB3, CDK1, NSUN3, WNT5A, CLDN4, MLYCD, CEP63, PQBP1,
ALOX12, BBOF1, ASIC4, RAG1, PLCH2, FPR1, DNAJC8, NR2F1, ITGAX, PGM5, SREK1IP1, FAM149B1, SLC11A1, TSPAN4, KLHDC4, B4GAT1, MLH3, PDE2A, MROH7, HOXB13, FCER2, ZNF12, RNF187, C3AR1, MTF2,
DIO2, MLX, FAM53B, COPS7A, CMTM6, POLD2, THAP7, CEP70, RPA3, WFDC1, CDHR2, MAFB, ABCC3, BTBD1, LYRM4, RRAGC, DNTT, ZNF593, OAZ2, PID1, ARRB2, ARHGAP6, BCL2A1, CBY1

Decreased expression (250):
EPRS1, BTF3, SKAP1, LRAT, RPN2, LPAR3, CNTN6, LRPAP1, KLF8, UBE4A, SEMA4A, RPA4, IKZF3, MAN2A1, MS4A2, TMED10, KLKB1, ZNF682, ROR1, CLIC4, SF3B1, MCCC2, CRHBP, GNRH1, SH3TC2,
FKBP11, GBA3, ADCY7, CHST4, GCM1, UBE2A, NCAPD2, SCTR, MAGEA4, PIP4K2A, PDE4DIP, IARS1, REC8, GRB10, SAP30L-AS1, RUNX1T1, MAGI1, ARHGAP32, DST, ZNF215, OVGP1, WNK1, SCRN1, SRPK1, CDK2,
SLC13A3, MFNG, RAPGEF5, NAA16, GPR75, IMPG1, PABPC3, AP3B1, GPR88, ELOVL5, RBM39, PDIA6, H2BC5, FRMPD1, EEF1B2, CYP2J2, RSF1, OLAH, HMBOX1, SLC9A7, SH3GL3, TOMM20, GABRG3, FMO5, ARID3A,
CST2, EPHA7, CNR1, HOXB2, GFRA3, PTPN11, CDK7, SEL1L, DCHS1, SLC2A9, LRP2, AMACR, ARF1, NUCB2, SOX10, SCGB1D1, PPP2CA, PPIB, UNC93A, BLTP3B, TUT4, BHMT, CCDC198, GADD45A, CDC14A,
DRICH1, EFNA5, SERPINB9, YWHAB, FAM174B, SKIC3, EDRF1, EVL, TAS2R7, YTHDC2, NOD2, RPL6, SLC38A1, PARP4, RPS29, MRPS30, PPP1R16B, PPT2, PCBP1, SIGLEC6, SOX11, NTRK1, SLC17A9, MBD1, SMIM14,
HSD17B4, CSNK2A1, SEC31A, PDE6B, H2BC9, TAC1, EIF2S2, ZMYND8, NPR2, CEP41, KL, SNX27, ITGA10, GPLD1, MIEF1, IL1RAPL1, MPZ, OTUB2, SHANK2, PRDX1, MLH1, POU2F1, TMEM109, SLC17A1, MAPRE2,
KRT76, ABCB11, DPP4, KCNA3, TAF4B, PIP, ANKS1B, TTC17, HBS1L, IL3, ARSD, ALDH8A1, ATP5F1B, CERS2, CEP55, SFSWAP, ORC1, KLK7, RPS5, SMPDL3B, LCE2B, GPR12, ZNF81, ALDH18A1, ANAPC5,
IL18R1, TADA2A, LPO, ATP2A2, CREG1, ADAMTS3, POGK, DAD1, DDX1, GLS2, WNT10B, ARHGEF26, LGI1, PPME1, CYP26A1, LGALS14, JAKMIP2, TGS1, H2BC3, CELSR1, TBR1, COBL, PLAG1, CSNK1A1, MBTD1,
HLA-DQA1, TNFSF11, HSPA9, KCNMB3, GATM, PIEZO2, CCNG1, SLC43A1, POU2F3, PABPC1, SNHG3, HNRNPR, MYCN, CNPY2, ERBIN, RUNX3, ESRRG, DYM, EMC2, GCNT1, BRCA2, SERPINI1, NUCLEOLIN, RAPGEF2, ST6GAL1,
SPTBN5, AVIL, COPB2, SLC11A2, ZNF536, ACLY, CALCA, STAU1, DUSP11, HSPD1, SLC17A3, AKAP6, NACA, CNIH3, CDH12, SRP14, NSUN6, SLC22A2, CCNA1, PRKCQ, SLC39A8, PDS5A, TAPBP, ATP6V0A2, NKTR
